Organism: Homo sapiens
Source: Enrichr library Sciplex Drug Perturbation Signatures 2025
Set type: genes differentially expressed after treatment with a drug or compound
Resource: https://jaspar.elixir.no/

Up-regulated or higher (499):
AAGAB, ACACA, ACADVL, ACAP2, ACBD3, ACTG1, ACTR3, ADARB1, ADGRE5, ADNP, AFDN, AFG2A, AGR2, AHI1, AK3, AKAP9, ALDH1A2, ANGPT1, ANKRD11, ANLN, APBA2, APBB2, ARCN1, ARFGEF1, ARHGAP12,
ARHGAP18, ARHGAP24, ARID3A, ARL6IP1, ASAH1, ASCC3, ASPM, ATAD2, ATAD3B, ATF5, ATM, ATP6V0A2, ATP6V0E1, ATRX, BABAM2, BACH2, BCAP29, BCAS3, BCAT1, BCL6, BCOR, BDP1, BIRC6, BLTP3A, BMP1,
BMS1, BRCA1, BSG, C1RL, CALR, CALU, CAMKK2, CANX, CARS1, CCAR1, CCDC7, CD81, CDC23, CDKL1, CDT1, CELSR2, CENPE, CENPK, CENPV, CEP350, CFAP53, CFDP1, CHAF1A, CHD3, CHD4,
CHD6, CHEK1, CHLSN, CLASP2, CLINT1, CLNS1A, CLTC, CLYBL, CMC4, CNOT1, CNOT6, CNTRL, COG4, COX4I1, COX6C, COXFA4, CPED1, CPPED1, CYP20A1, DDIT4, DENND1A, DENND4A, DIDO1, DMXL2, DNAH14,
DNAH8, DNAJC1, DNAJC8, DSG2, DTL, DYNC1H1, EGFL7, EGLN1, EHBP1, EHMT1, EIF3L, EIF4B, EIF4G1, ELAVL1, ELP2, ELP4, ENDOD1, ENO1, EPRS1, EPS15, EPS15L1, ESR2, ESRRB, ESYT2, ETNK1,
EXOC4, EXOC7, F2RL3, FAF1, FAM20B, FANCI, FBXL4, FDPS, FLNA, FLNB, FLOT2, FNBP1, FNDC3A, FNDC3B, FOXRED1, FTH1, FTL, FTO, FXYD5, G3BP1, GAB2, GALNT2, GAPDH, GATA1, GATA3,
GATAD1, GATAD2A, GCNT2, GDNF, GFOD1, GGNBP2, GLG1, GMDS, GOPC, GPAT3, GPBP1L1, GRB10, GTF3C2, H3-3B, HACE1, HBA1, HBG1, HDAC8, HELZ, HERC1, HIPK3, HMGXB4, HNRNPA1, HNRNPAB, HNRNPU,
HS2ST1, IBTK, IFNAR2, IGF2BP3, INO80, INSIG1, INTS2, IPO11, IPO7, ITPR1, IWS1, JARID2, JMJD1C, KAT6A, KDELR2, KDM3A, KIAA0319L, KIAA0513, KIF18B, KIF2A, KLHDC10, KNOP1, KRT18, KTN1, LAMP2,
LAPTM4B, LASP1, LATS1, LCOR, LIMK2, LMAN1, LMNB1, LOC112694756, LRIF1, LRIG2, LYN, MACF1, MAP4K4, MBNL1, MBNL2, MCM3AP, MED13, MED13L, MED27, METAP2, MFSD12, MFSD2B, MICU1, MKI67, MKNK2,
MKRN1, MLXIP, MPZL1, MSH3, MSMO1, MTPN, MUSK, MYO18A, N4BP2L2, NAA15, NAA25, NARS2, NBAS, NCAPG2, NCOA1, NCOR1, NDUFV3, NEDD4, NEK7, NETO2, NFATC2IP, NFIA, NIBAN1, NMRAL1, NOC2L,
NONO, NOTCH1, NPL, NSMCE2, NSRP1, NUP43, NVL, OGT, OS9, OSBPL8, P2RX1, P4HA1, PAXBP1, PCBP2, PCDH9, PCDHB16, PDIA3, PDIA6, PDPK1, PDS5A, PDXK, PEAK1, PHC3, PHF12, PHF14,
PHF19, PHF21A, PHGDH, PHIP, PHKB, PHTF2, PICALM, PIGU, PLAGL1, PLEC, PMEPA1, PMM2, POM121, POM121C, PPIB, PPIG, PPM1E, PPP3CC, PRKCB, PRKRA, PRMT2, PRPF40A, PRRC2A, PRRC2C, PSMD14,
PSMD4, PSME4, PTGES3, PTPN1, PTPRC, PUM1, PUM2, PUM3, QSOX1, RAB10, RAB1A, RAB28, RABEP2, RAD51B, RANBP10, RAP1B, RAPGEF1, RBBP6, RBBP7, RBM15, RBM28, RC3H1, RCOR1, RDH11, RFC3,
RFX2, RLF, RNF11, RNF111, RNF114, RNF138, RNF216, RNF24, RNGTT, RORA, RPAP2, RPL11, RPL18, RPL23A, RPL27A, RPL31, RPL32, RPL37, RPL37A, RPL38, RPL7A, RPL7L1, RPN2, RPS11, RPS14,
RPS19, RPS21, RPS24, RPS5, RPS6KC1, RPS8, RPTOR, RRP1B, RTN4, RUNX1, SAMD1, SAMD8, SAPCD2, SCD, SCN9A, SDF4, SEL1L3, SERBP1, SERINC1, SF3B2, SFXN1, SGMS1, SH3GL1, SIK2, SLA2,
SLC16A1, SLC2A13, SLC2A3, SLC38A1, SMARCC1, SMG5, SMG7, SMYD3, SNAP23, SNAPC3, SND1, SNRPA1, SNW1, SORCS1, SORT1, SPATS2, SPC25, SPPL2B, SQSTM1, SRFBP1, SRPK1, SRRM1, SRRM2, SRSF10, SRSF4,
SSBP1, SSR2, ST3GAL2, STAT5B, STIM1, STK40, STXBP5, SUMF1, SYK, SYNRG, SYTL2, TAB2, TANGO2, TBC1D14, TBC1D5, TENM1, TENT4B, THAP6, THEM4, THOC2, THRAP3, TMED9, TMEM120B, TMEM123, TMEM158,
TMEM164, TMEM192, TMEM267, TMEM41B, TMEM87A, TMSB10, TNFRSF10B, TNFRSF1B, TNIK, TNRC6B, TOPBP1, TPR, TRA2A, TRAM1, TRIM28, TRIM37, TRIM56, TRPM3, TTC3, TTLL10, TUBB6, TXNRD1, TYK2, UBAC2, UBE2E3,
UBE2M, UBE2O, UBE2Q2, UBE3C, UBR1, UGCG, UGDH, UQCRC2, URB1, UROD, USP3, USP34, UTP4, UTRN, VCL, VPS13C, VPS33B, VPS41, VWA8, WAC, WAPL, WDHD1, WDR1, WDR70, WRN,
WSB1, XPOT, YEATS2, YES1, YWHAE, YY1, ZBTB44, ZC3H13, ZER1, ZKSCAN1, ZMYM4, ZNF106, ZNF280B, ZNF346, ZNF496, ZNF566, ZNF611, ZNF638, ZNF644, ZNF846, ZRANB2, ZRANB3, ZSWIM6, ZYG11A

Down-regulated or lower (499):
AAK1, ABCA7, ABCB7, ABCB8, ABHD2, ABI2, ABL1, ABL2, ACBD6, ACIN1, ACSL4, ADAMTS3, ADCY8, ADGRB3, ADTRP, AFF1, AFF4, AFG3L2, AGAP1, AGO2, AGPS, AHCTF1, AIG1, AK1, AKAP8,
ANKRD12, ANKRD17, ANKRD27, ANKRD28, ANKS1A, ANO10, API5, ARHGAP11B, ARHGAP21, ARHGEF12, ARID1B, ARPC2, ASCC1, ASH1L, ASH2L, ASL, ATAD2B, ATF7IP2, ATG7, ATL2, ATP2B1, ATP5F1D, ATP6V1E1, ATRN, AUH,
B3GALNT2, BAZ1A, BCR, BFAR, BIN3, BLVRB, BLZF1, BMAL2, BMP2K, BMPR2, BPTF, BRWD3, BUB1, CAPN2, CAPNS1, CAPZA2, CBFA2T2, CBFA2T3, CBR4, CCDC12, CCDC124, CCDC57, CCDC88C, CCNY, CCT3,
CD2AP, CD55, CD59, CDC123, CDC42BPA, CDC45, CDC7, CDCA8, CDKAL1, CEMIP2, CENPF, CEP85, CERS6, CHD8, CHD9, CKAP5, CLCN7, CLIP1, CMSS1, CNOT4, CNTNAP2, COL21A1, COMMD1, COMT, COPA,
COPB1, CREB3L2, CSE1L, CSNK1G2, CTBP2, CTNNA1, CTSH, CUL4B, CUTA, CUX1, CYB561, CYRIB, DDX46, DGCR2, DHX57, DIAPH1, DIS3L2, DLG1, DNM2, DNMT3B, DPY19L1, DROSHA, DTNBP1, DYNC1LI2, ECE1,
ECPAS, EEF2K, EFTUD2, EIF4E, EIF4G3, ELOF1, ELOVL6, ENPP3, ENSA, EP400, EPB41, ERI1, ESYT1, ETF1, ETFA, EXOC3L2, EXT1, EYA3, FAM13A, FAM13B, FAM168A, FBXO38, FBXO46, FBXW7, FCHSD2,
FGF13, FHIT, FKBP5, FN1, FOXJ3, FOXM1, FOXN2, FOXO3, FOXP1, FRS2, FYCO1, G3BP2, GAN, GATA2, GATAD2B, GATD1, GCLM, GLYR1, GNA12, GNAQ, GNB1, GNGT1, GOLGA2, GOLGA4, GPHN,
GSE1, GTF2F2, GTF2IRD1, H2AZ2, H2BC11, H2BC5, HBS1L, HBZ, HDAC1, HDAC2, HEATR5B, HECTD4, HERC2, HEXB, HIP1, HLA-E, HMOX2, HNRNPC, HPCAL1, HPS5, HS3ST3A1, HSP90B1, HSPA9, HSPG2, HUWE1,
IDE, IGF1, IGF2BP1, IGF2BP2, IGSF1, IL10RB, ILRUN, IMMP2L, IQGAP1, IRF3, ITCH, ITFG1, JUP, KANSL1, KDM1B, KDM2A, KDM5A, KDM6A, KHDC1, KHDRBS1, KHSRP, KIF14, KIF15, KIF1B, KIF20B,
KIF2C, KMT2A, KPNB1, KRIT1, KRT19, LARP4, LARS2, LEMD3, LETMD1, LIN54, LMBR1, LONP2, LRBA, LRP12, LRRFIP1, LTN1, LUC7L, LYRM7, MACO1, MADD, MAML2, MAP2K1, MAP2K5, MAPK1, MARCHF3,
MAST4, METTL8, MFSD11, MIA3, MICAL3, MRPL13, MRPS9, MTCL2, MTFR1, MTHFD1L, MTHFR, MTMR3, MTMR9, MYB, MYLIP, MYO19, MYO3B, MYO9B, MZT2A, NALF1, NAP1L4, NASP, NAV1, NBEAL1, NCALD,
NDUFV1, NEDD4L, NFAT5, NFX1, NGLY1, NMNAT1, NMT1, NOLC1, NOP58, NPM1, NR2C1, NR2F6, NR6A1, NRF1, NSD1, NSD2, NUFIP2, NUP205, NUP58, ODF2, OGDH, OLA1, OSBPL3, OSBPL6, OTUD7B,
PAFAH1B1, PAN3, PARD3, PARN, PCYT1A, PDE8A, PFKFB4, PGPEP1, PHB2, PI4KA, PIP4K2A, PKIB, PKM, PLCL1, PLIN3, PLIN4, PNN, POFUT3, POLE2, POLG2, POLR1A, POLR1B, PPA2, PPARD, PPARGC1B,
PPHLN1, PPIL2, PPM1F, PPP3CA, PRDX1, PRELID2, PRKCA, PRKCSH, PRKD3, PSMA1, PSMD1, PSMD2, PSPC1, PTBP2, PTER, PTK2, QSER1, RAB12, RAB40C, RAB7A, RABGAP1L, RACK1, RAD9A, RANBP9, RAPGEF2,
RASSF3, RB1CC1, RBL1, RBM14-RBM4, RBM19, RBM26, RBM33, RBM6, RBPJ, RCL1, RERE, RHBDD3, RHOA, RHOH, RHOQ, RHOT1, RIPOR3, RNF149, RNF157, RNF168, RNF217, ROCK1, RPL15, RPL19, RPL34,
RPLP0, RPS12, RPS6KA5, RSBN1, RYBP, SAFB, SCLT1, SEC23IP, SERPINB6, SETD2, SETD5, SFMBT2, SFPQ, SIK3, SIPA1L1, SKIC3, SLBP, SLC19A1, SLC25A1, SLC25A16, SLC25A17, SLC25A21, SLC25A37, SLC30A9, SLC38A10,
SLC39A11, SLC44A5, SLC6A4, SLC6A6, SMURF1, SNX29, SON, SOS2, SOX6, SPG11, SPIRE1, SPRED2, SPTBN1, SRP72, SSBP2, SSBP3, SSH2, SSR1, STK24, STRN3, STX2, SUFU, SUMO2, SUPT5H, SUSD1,
TACC1, TAF4B, TAOK1, TAOK3, TASP1, TBC1D22B, TCF12, TET2, TIMP1, TM7SF3, TMEM131L, TMEM135, TMEM181, TMEM182, TMEM209, TMEM63B, TNFRSF8, TNKS, TNRC6A, TOP2B, TOX4, TPGS2, TPST2, TRAPPC8, TRIM24,
TRIM27, TTC13, TTC28, TTC7B, TUBA1B, TUBB, TUBB4B, UBA6, UBAP2, UBE2H, UBE2K, UBE2R2, UBE3D, UBP1, UBR3, UBXN7, UFD1, UNC13D, UPF3B, UQCRC1, URI1, USP32, USP33, USP6NL, UTP6,
VAPA, VMP1, VTI1A, WASF2, WDR20, WWOX, XPNPEP3, XRCC6, XRN2, XYLB, YARS1, ZBTB35, ZC3HAV1, ZC3HC1, ZCCHC7, ZDHHC14, ZFAND3, ZFPM1, ZFPM2, ZFR, ZFYVE28, ZNF33A, ZNF431, ZNF721

Set: K562 MOTESANIB DIPHOSPHATE 10NM 24H
